# ERI1

Organism: Homo sapiens
Source: Enrichr library LINCS L1000 CRISPR KO Consensus Sigs
Set type: genes differentially expressed after knockdown, knockout, mutation or overexpression of the named gene
Resource: https://maayanlab.cloud/sigcom-lincs/#/Download

Up-regulated or higher (245):
EPHB6, CXCL10, ADAMDEC1, KIF18B, SDC4, RAP1GAP2, SCAND1, KCNK5, PYGB, HSD17B2, YIF1A, CTSD, NID2, FAM13A, ANPEP, PCK1, SDF4, ALDOA, SSBP2, NUCB1, MSN, AKR7A2, SERPINE2, OLFM4, SLC37A4,
GAL, AKR7A3, NMU, CRP, ACTN4, EXT1, CHAC1, EIF5A, TMEM165, LGALS2, CCL19, MZB1, AZGP1, GSTM3, MIF, SCARB1, CGA, CD40, CXCL11, FAM117A, IMPA2, LAPTM4B, RMND5B, CPVL, ENTPD6,
NOTCH1, DPYSL3, P4HB, CREBL2, PLK1, TECR, RPS4Y1, PGAM1, PDGFRA, MYL4, PLXNC1, SCPEP1, GBP1, PBXIP1, AHSP, HHEX, TXNDC9, FGFR3, CDCA8, CSK, HBD, NPTX2, ZNF512B, HACL2, ARPC4,
DPM3, IDO1, BLVRB, MEST, PON3, DAPK1, HLA-C, TNFRSF17, SLC3A1, ESPL1, TOR3A, FAM162A, SCGB1D2, TENT4A, PPP1R1A, OBSL1, CIDEA, DEPP1, RRAGA, MYBL2, CRIP2, TUBA4A, RALYL, RNF24, CHI3L1,
SLC29A1, CLC, ATP2A3, TROAP, AKR1B1, CA2, NRGN, PPP1R3C, SERPINI1, FGG, TGFB1, NID1, INA, ENG, MFGE8, LDOC1, HOXB2, DNASE1L3, CLU, LMNB2, OGFOD3, GJA1, NPY1R, HLA-DQB2, MANSC1,
SH3BGRL, PDGFD, EHBP1L1, PHLDA2, CP, KANK1, RBPMS, GPX3, GPAA1, KAZN, GNG11, MAN2A1, WDR7, CBS, MYBL1, PBX3, LSM5, SPINK2, CYB5A, TM4SF1, AKR1C3, CXCL9, MAEA, NDUFB8, LAMA5,
AKR1B10, VTCN1, CENPB, HOPX, CDC34, ELK3, MINPP1, HDAC9, MMP2, NFE2, PLXND1, ASL, MAP3K5, AURKB, RIPOR2, DGKZ, APOB, PHACTR2, LBR, ID1, ANGPTL2, INTS1, TMEM158, PLEKHM1, ATP6V0A1,
DACH1, TK1, MAP7, PERP, LST1, CPB1, SLC38A1, LY6E, PRKCSH, P3H2, HMGCS2, HTRA1, SH3BGRL3, BIRC5, ARNT2, PDGFC, EHD2, ITGA8, PGRMC2, HYOU1, CD36, CTSV, PLA2G2A, DNAJA3, FABP1,
SST, RTN1, BEX3, RANGAP1, CHGA, SLC20A1, THY1, GTSE1, PTK2B, AKR1C1, CRYM, CLEC10A, VCAM1, DEFA5, KLK5, PXDN, IL7R, NTS, TNS3, PRKAR2B, DHCR7, PLXNB2, CEBPA, PF4, LGALS4,
FGL2, FST, MED16, DHCR24, MLLT3, JCHAIN, NNMT, MGAT4B, HINT1, MRPL12, RND3, BEX4, HEBP2, CXCL14, FRZB, TMSB15A, LIN28A, SELENOP, ORC1, PLD3

Down-regulated or lower (250):
ABAT, ABCG2, ACKR3, ACTA2, ADAM12, AGPS, AGTPBP1, AKAP12, AKAP13, ALDH1A2, ALDH1A3, ALOX5AP, ANO1, ANOS1, ANXA1, ANXA3, AP2B1, AQP9, ARAP2, ASCL1, ASPN, ATF3, ATP6V1D, ATXN1, BAALC,
BAG2, BBOF1, BCAT1, BCL2A1, BHLHE41, BPIFA1, BRD2, C1S, C5AR1, CALB1, CAPN3, CAPRIN1, CARMIL1, CASK, CASP2, CASP7, CAV2, CCDC88A, CCL18, CCN1, CCN2, CCT2, CD14, CD83, CFAP20,
CLEC5A, CLIP1, CNOT4, COG7, COL5A2, CRK, CXCL1, CXCL2, CXCL3, CXCL5, CXCL8, CYP1A1, DAZAP2, DCAF16, DKK1, DLST, DNAJB9, DNAJC10, DNAJC7, DRC9, DST, DUSP10, EGR1, EIF5, ELOVL2,
EMP1, EMP2, EXOC5, F3, F8, FAIM, FBXO11, FEM1C, FER, FGF1, FOXC1, GABARAPL1, GAPVD1, GASK1B, GLUL, GNA13, GOLGA8A, GPM6B, GPRC5A, GREB1, HBEGF, HERPUD1, HEY1, HMBOX1, HOMER1,
HSP90AA1, HSP90B1, HSPD1, IFI27, IFI44L, IFIT1, IFT88, IL1A, IL1RN, INHBA, IQCK, IRS2, ISG15, ISG20, ISLR, IVNS1ABP, KCNJ15, KDM5A, KLF7, KLF9, KLHL24, KLK6, KRR1, KRT13, KRT6A,
LAMA2, LAMC2, LMO4, LPL, LPXN, MAP1LC3B, MAP9, MARCO, MDM2, MED1, METRN, MFAP5, MGP, MKNK2, MMP10, MSX1, MT1X, MUC4, MYBPC1, MYO1B, NAP1L1, NFAT5, NFATC3, NIP7, NMD3,
NR1D2, NR2F2, NRN1, NTRK2, OAS2, OLR1, OPHN1, OXA1L, PALLD, PAN2, PCSK5, PDE4DIP, PENK, PHACTR1, PLAUR, PLCB1, PLP1, PMP2, PNMA2, PODXL, POSTN, PPM1H, PRAME, PRSS21, PTCH1,
PTGES, PTHLH, PTPRZ1, R3HDM2, RAB11FIP1, RAB23, RAMP1, RARRES1, RBM48, RBPJ, RCAN1, RCBTB2, RELB, RFC5, RGCC, RHOB, RNPS1, S100A11, S100A7, S100B, SAMD4A, SAT1, SAV1, SCEL, SCGB1A1,
SERPINA5, SERPINB2, SFRP4, SLC16A1, SLC1A3, SLC2A10, SLC2A3, SLC6A1, SMAD5, SNAPC1, SOBP, SPAG9, SPATS2L, SPRR1B, SPRR2B, SPRR3, SSR3, ST3GAL6, STATH, SULF1, SYT1, SYT17, TCAF1, TCN1, TGFBR2,
THBS2, TMEM100, TMOD3, TNFAIP3, TNFSF10, TP63, TPPP3, TREM1, TSPAN1, TSPAN3, TTF1, TTN, TUBB2A, UBE2H, USP18, WASHC4, WIF1, WSB2, YBX3, ZBTB1, ZCCHC14, ZDHHC11, ZMAT3, ZNF277, ZNF281
